Organism: Homo sapiens
Source: Harmonizome dataset LINCS L1000 CMAP Signatures of Differentially Expressed Genes for Small Molecules
Set type: small molecule perturbation
Association: gene-small molecule associations by differential expression of gene following small molecule perturbation
Measurement: gene expression by L1000 assay

Increased expression (62):
1060P11.3, AKR7A2, ASMTL, ATF3, BNIP3L, CCDC92, CCN1, CEMIP2, DNAJC6, DUSP6, EGR1, ETV5, EZR, GABRP, GADD45B, GALC, GPR137B, H2AC11, H2AC6, ID2, IFI27, IFI44L, IGHM, JUND, KIF2C,
KLF2, KRT7, LAMP5, LDHB, LIMCH1, MAFF, MAPKAPK2, MCAM, MMP7, MT1X, MXRA7, NCALD, NFIB, NMT2, NNMT, NR4A2, PALLD, PECR, PFKFB3, PLA2G15, PLAAT3, POLG2, PROM1, PSIP1, RARRES1,
RHOQ, RPS6KA1, RUNX3, SCGB2A2, SERPINB9, STAT1, STUB1, TACSTD2, TFPI, TMEM50A, TRPS1, UCHL1

Decreased expression (83):
ABAT, ADORA2B, ALDH1A3, ANPEP, AQP3, B4GALT5, BDH1, C5, CA12, CALB1, CALML3, CAMK2N1, CCDC86, CD1E, CD24, CEACAM5, CEACAM6, CLC, COL15A1, COL1A1, COL1A2, COL6A1, COLEC12, DHRS3, DNAJB6,
EVI2A, FABP1, FCGBP, FGFBP1, FST, GPC3, GPR88, GPX3, GUCY1A1, HLA-DQB1, HMOX1, HOXA5, HPGD, HSD11B2, HSPB1, ICAM3, IFRD2, IGFBP2, IGFBP4, IL1R2, IPO13, LPL, MAOA, MAPK13, MTA1,
MTARC1, MYO10, NETO2, NIBAN1, NID1, NUPR1, P3H2, PCOLCE, PLA2G2A, PLPP3, RAP1GAP, RHOBTB3, RXRA, S100A4, S100P, SELENBP1, SELENOP, SERPINE2, SERPINF1, SLC26A2, SLC27A2, SLC39A8, SORBS3, SPINK5, SPP1,
SPRR1B, ST6GAL1, SYNE3, TF, TPBG, TPSAB1, VCAN, XIST

Gene list: BRD-K36363294_I-BET151_HEPG2_24_h_3.33_um
